Organism: Mus musculus
Source: Enrichr library HDSigDB Mouse 2021
Set type: gene signatures collected for Huntington's disease research
Resource: https://www.hdinhd.org/

Genes (47):
Mmp8 Ppp1r3c Treml2 Ndrg4 Cln6 Galnt11 Gtf2e1 Il1b Prune2 Asb10 S100b Rhbdl3 Trim7 Abhd1 S100a9 Scn4a Xpo4 Rbpms2 Nabp1 Heatr5b Pacsin2 Csf2rb2 Cdo1 Entpd4 Cdh4
Fbh1 Clstn3 Csf3r Gpx8 Corin Arhgap24 Igsf9b Armh4 Dio2 Itga2b Syde2 S100a8 Gnb3 Nppb Tcp11l2 Ankrd44 Htt Rbp4 Tsc22d1 Gsta13 Sell Gpam

Set: Differentially Expressed Genes In The Heart Of HD Q175 Mice PMID26900923
Study: PMID:26900923
